CDC34 (DataSet_03_043)
Homo sapiens, KnockTF

Method: differential expression after knockdown or knockout of a transcription factor or cofactor; direction is not given

Most changed genes, in the source's order (500):
NELL2, AGR3, APOD, TMEM45A, NFKBIZ, RAI14, TFF3, ADAM2, PSENEN, BLNK, MAP7D1, GNMT, FGF13, RLN2, CYP4F11, HPDL, IGF1R, C6orf141, SCIN, H2BC4, TRIM16, IFI6, TMTC2, LAMP3, ID1,
KLK11, ZYX, MBOAT1, PRKCD, MARCKS, CALCR, LCA5L, TLE2, FOXA1, HES4, BNIP3L, HECTD3, CLIC3, H3C6, S100A2, PPRC1, FOXI1, ADGRD2, ASCL1, CASKIN2, RAI2, H4C8, RPP25, SLC39A7, FHOD1,
TNFRSF13C, DDX55, GYS1, RPS11, UAP1L1, CAB39L, CHCHD10, SPATA31H1, NR4A2, LAMC1, H2AC17, ARHGEF19, MEN1, BYSL, SOX11, PRCC, CCDC137, RPL27A, TGFBI, NDRG4, MYPOP, RBMXL1, ABCA12, KCNE4, SMAD7,
GCNA, CHIC2, SERHL2, GEMIN5, LAMB1, GRAMD1C, NKAP, FAAH2, SASH1, FANK1, CDC34, C1orf210, MUCL1, SLAMF6, P2RY6, ZNF792, ABHD15, ACIN1, DISP2, SLC17A5, ITGA3, EVPL, AOX1, DNAJB6, LOC100190986,
PELP1, RPL38, FSCN1, MAP3K12, ZNF296, FLII, EME1, MAP1S, PMAIP1, NEBL, RTP4, CXCR4, C19orf73, TGFBR2, H3-3A, H2AC8, CCDC86, BMS1, CS, L1CAM, FHL1, CDR2L, IPO4, RTN4RL1, SULF1,
POLR1G, NME4, TOX2, RAVER1, ASCC2, APOLD1, BST2, B3GNT8, SLC29A3, DAG1, KRT6A, BCAR4, SYBU, GPAT3, H4C5, GPA33, NPY5R, CPLX1, RAMP3, IFT70B, DNM1, ORAI1, NALF2, ACSL1, MOV10,
MAFF, NEURL2, PLEKHH1, IGFBP3, DNAJC3, ATP7B, CBX5, AMPD3, FAM187B, LINC01551, PKIB, TXNIP, H2BC17, PINX1, IFI44, CYP2W1, ITGB1BP2, FKBP1B, ERAL1, SLC7A9, MALAT1, HSPB6, VAT1, MED31, KISS1R,
FLNA, MYH14, RRAGA, IDI2-AS1, TIPARP, OSCP1, TUBG1, P3H4, STING1, GRM6, SLC6A8, H2BC21, CREB3L4, DUSP4, TFF1, RPAP1, NPNT, CFAP119, NPM3, P2RX5, RRS1, FLRT3, MMEL1, OSTM1, PUS7,
RPPH1, TNFRSF1A, LRFN2, HYOU1, FBXW9, PMM2, STRN4, TEX2, ENC1, FAM168B, FZD2, SLC16A9, FBLN5, GPR137B, CPE, STT3A, CUZD1, THUMPD1, ANO8, MLLT11, CPNE2, RAP1GAP2, SRM, SLC2A6, SLC38A7,
IGFALS, CSK, CAV1, AP1S1, SCT, ZDHHC7, GNPDA1, ENO2, UCP2, TKT, RGS22, GKN2, PTDSS1, KAT2B, TRIM17, PUS1, BHMT, PRPF8, CDKAL1, GPX8, MARK4, FANCL, HTRA1, SCUBE2, SAMD9,
ALAS1, VPS37B, CCL26, MAN2B1, HMOX1, MT3, FAM193A, PTOV1, CDK18, CYP11B2, MKNK2, TRPC2, SAC3D1, NFE2L3, ELMO1, MED15, HRH2, NEK2, SPAST, H1-6, ISLR, GARIN1A, ISL2, SLC9A7, TSKU,
MATR3, ABCC1, PLOD3, ADM, ZSWIM4, SHISA2, MICAL1, CALB2, COL4A6, MYO1F, PAK2, CCNO, HEATR4, SCAMP1, ID2, ENPP1, SLC16A2, TTK, GIPC1, CKS2, TLR5, NRBP1, CDX2, TMEM39B, TNNT1,
KLHDC9, GPR143, SEPSECS, PLEKHA4, CENPE, CNOT12, PPP1R13L, MEA1, NTSR2, C22orf46P, GPR65, FRAT1, ZNF616, FSIP1, BLMH, HOXC6, SGTB, MIR3916, BTBD17, POP1, UHMK1, TRIP6, PRPF38B, EMX1, ANKRA2,
SLC22A1, GRB7, SUPT6H, LDHAL6A, OSR2, PKD2, ZNF564, CYP4F3, AGAP9, NAGPA, TMEM150C, CRISPLD1, VAV3, PCBP1, YPEL3, ELOVL4, OR5K1, TANK, MMP9, SCO1, IFI27, TLCD3A, ABHD14B, RDM1, MAPK7,
DEPDC1, PAQR6, MAPKAPK5, ZNF304, DSCR8, BIK, PRDX5, ING4, HTR1E, GBP2, TMEM151A, PTER, DONSON, GDAP1, SCMH1, MOB2, PLPP3, PRSS8, IRX5, GRINA, HEY1, THRB, FIP1L1, RPL36A, ACTN4,
GABBR2, MAP3K9, TMEM52, COXFA4L3, C1orf105, PREX1, ETAA1, EFCAB7, ZNF628, ZNF776, FASN, LDHD, ZNF490, BMP2, TJP3, ASAH1, MCEE, ATP2B4, PLEKHB2, WHAMM, NME5, HS3ST3A1, MORC4, LILRP2, CYP1A1,
DHX33, ADORA2B, NINJ2, TNFRSF11B, TNFSF9, ORMDL1, BFSP2, SDHAF4, TCF15, ANKRD52, NGF, CENPQ, NOP2, SON, UGT2B28, TRIM23, RBL2, TMEM160, SERPINA3, PROS1, CIC, ARCN1, SP6, PPP1R3C, VGF,
ATAD3C, CYP4F22, SLC22A13, RIC3, KIF23, ACCS, STK39, GZMK, SEMA4B, ITGA10, GPR158, AMPD2, DLGAP5, GABARAPL3, FXYD5, ZNF596, PYGM, CDC42BPB, C6orf136, PREP, MFSD6L, XAB2, RDH10, OTUD3, PDZD8,
XPO4, GAS2L3, MDK, KRT38, CD14, LSR, FCHO1, MCAM, GDPD3, TTLL12, ABCC5, C9orf152, PDYN, SNN, ST6GALNAC2, TMEM140, GPRIN1, S100P, ABCA3, KDM1B, BTNL8, SALL4, MAMSTR, PRKAR2B, IL27RA,
PIAS3, MYO16, CPXM2, SLC22A4, RPRD2, SLITRK1, ZNF136, KRT75, HOXC13, LGALS2, CNNM4, ABCG1, TRIM35, NEIL3, LIME1, PLP1, SLC38A12, C21orf91, CGREF1, BLCAP, FLT3, ZXDB, RIT1, SIGMAR1, KMO
